Set: myricetin-3270
Species: Homo sapiens
Database: Harmonizome dataset CMAP Signatures of Differentially Expressed Genes for Small Molecules
Set type: small molecule perturbation
Association: gene-small molecule associations by differential expression of gene following small molecule perturbation
Measurement: gene expression by microarray

Increased expression (100):
ABCB6, ABCB9, ACTN2, ADAM22, ADGRL1, AFAP1, AHNAK, AKR1C1, AKR1C2, AKR1C3, ARL4C, ASB1, ASPH, ATP6V0A1, ATP7A, B3GNT4, BIN1, CACNA1H, CASP2, CDC25A, COQ8B, CTDP1, CUL7, CYP4F11, DHX30,
DND1, DOK1, EGFL7, EPHB2, FGFR4, FLT4, GCLM, GPATCH3, HFE, HMOX1, IFI27, IFI6, IFITM1, IRF2BP1, KITLG, LEPROT, LMF2, MAGEA3, MARS1, MED16, MEF2D, MOCS3, MUC3B, MYL4, NDRG1,
NEURL1, NIPSNAP3B, NRSN2, NSD3, NT5DC3, NT5E, NUMA1, OSGIN1, P2RY6, PAIP2B, PCDHB3, PCSK6, PCSK7, PDCD2, PDLIM5, PEX26, PI4K2A, PIDD1, PIP5K1A, PLEKHG6, PLK3, PNPLA6, PPP2R5B, PPP3R1, PPP4R4,
RHEB, ROBO3, RTN2, SFI1, SIK3, SKIC2, SLC2A11, SLC7A11, SOS2, SOX13, SQSTM1, STK3, SYNE1, TCF12, THOP1, TMEM63A, TMOD1, TXNRD1, UTP14A, VAMP2, XYLB, ZNF609, ZNF668, ZNF783, ZNF862

Decreased expression (97):
- ADAP2 (ArfGAP with dual PH domains 2)
- ADGRG2 (adhesion G protein-coupled receptor G2)
- AGMAT (agmatinase (putative))
- ALS2CL (ALS2 C-terminal like)
- ASB9 (ankyrin repeat and SOCS box containing 9)
- B3GALT4 (beta-1,3-galactosyltransferase 4)
- C1orf105 (chromosome 1 open reading frame 105)
- C1QTNF3 (C1q and TNF related 3)
- C5AR2 (complement C5a receptor 2)
- CACNA2D2 (calcium voltage-gated channel auxiliary subunit alpha2delta 2)
- CALCOCO1 (calcium binding and coiled-coil domain 1)
- CATSPERZ (catsper channel auxiliary subunit zeta)
- CCP110 (centriolar coiled-coil protein 110)
- CCT6B (chaperonin containing TCP1 subunit 6B)
- CCZ1B (CCZ1B vacuolar protein trafficking and biogenesis associated)
- CLCN6 (Cl-/H+ antiporter 6)
- CLSPN (claspin)
- CLSTN2 (calsyntenin 2)
- CSF1R (colony stimulating factor 1 receptor)
- CWC25 (CWC25 spliceosome associated protein)
- DDX51 (DEAD-box helicase 51)
- DGCR11 (DiGeorge syndrome critical region gene 11)
- DNMT3A (DNA methyltransferase 3 alpha)
- DSCAM (DS cell adhesion molecule)
- EEF2KMT (eukaryotic elongation factor 2 lysine methyltransferase)
- EHHADH (enoyl-CoA hydratase and 3-hydroxyacyl CoA dehydrogenase)
- EMID1 (EMI domain containing 1)
- ERN2 (endoplasmic reticulum to nucleus signaling 2)
- ETNK2 (ethanolamine kinase 2)
- EXD3 (exonuclease 3'-5' domain containing 3)
- EXOC6B (exocyst complex component 6B)
- FAM120C (family with sequence similarity 120 member C)
- FAM204A (family with sequence similarity 204 member A)
- FBXL2 (F-box and leucine rich repeat protein 2)
- FGD1 (FYVE, RhoGEF and PH domain containing 1)
- GATA4 (GATA binding protein 4)
- GCNT2 (glucosaminyl (N-acetyl) transferase 2 (I blood group))
- GID4 (GID complex subunit 4 homolog)
- GNG13 (G protein subunit gamma 13)
- GPR27 (G protein-coupled receptor 27)
- GREB1L (GREB1 like retinoic acid receptor coactivator)
- GSTCD (glutathione S-transferase C-terminal domain containing)
- H2BC17 (H2B clustered histone 17)
- H4C1 (H4 clustered histone 1)
- HOOK1 (hook microtubule tethering protein 1)
- HOXA4 (homeobox A4)
- HOXC10 (homeobox C10)
- HTR1E (5-hydroxytryptamine receptor 1E)
- HYI (hydroxypyruvate isomerase (putative))
- INCENP (inner centromere protein)
- IQSEC2 (IQ motif and Sec7 domain ArfGEF 2)
- KCNIP1 (potassium voltage-gated channel interacting protein 1)
- KLF2 (KLF transcription factor 2)
- KLK5 (kallikrein related peptidase 5)
- KPNA5 (karyopherin subunit alpha 5)
- LHX1 (LIM homeobox 1)
- LOC257152
- MRPL52 (mitochondrial ribosomal protein L52)
- MSRA (methionine sulfoxide reductase A)
- MTMR11 (myotubularin related protein 11)
- MYO1F (myosin IF)
- NPIPB3 (nuclear pore complex interacting protein family member B3)
- OVOL1 (ovo like transcriptional repressor 1)
- PAQR6 (progestin and adipoQ receptor family member 6)
- PIGN (phosphatidylinositol glycan anchor biosynthesis class N)
- PPP1R9A (protein phosphatase 1 regulatory subunit 9A)
- PROS1 (protein S)
- PRSS22 (serine protease 22)
- RALGPS2 (Ral GEF with PH domain and SH3 binding motif 2)
- RNF122 (ring finger protein 122)
- RNF2 (ring finger protein 2)
- RPL23AP32 (ribosomal protein L23a pseudogene 32)
- SCAI (suppressor of cancer cell invasion)
- SCD5 (stearoyl-CoA desaturase 5)
- SCGB2A2 (secretoglobin family 2A member 2)
- SDC3 (syndecan 3)
- SH3TC1 (SH3 domain and tetratricopeptide repeats 1)
- SLC52A1 (solute carrier family 52 member 1)
- SLC67A1-AS (SLC67A1 antisense RNA)
- SP1 (Sp1 transcription factor)
- SPACA9 (sperm acrosome associated 9)
- SPAG7 (sperm associated antigen 7)
- SSNA1 (SS nuclear autoantigen 1)
- SYCP2 (synaptonemal complex protein 2)
- TGFB1I1 (transforming growth factor beta 1 induced transcript 1)
- TMEM183A (transmembrane protein 183A)
- TMEM209 (transmembrane protein 209)
- TOR4A (torsin family 4 member A)
- USB1 (U6 snRNA biogenesis phosphodiesterase 1)
- VASH1 (vasohibin 1)
- VAV1 (vav guanine nucleotide exchange factor 1)
- VEGFC (vascular endothelial growth factor C)
- WDR76 (WD repeat domain 76)
- ZBTB22 (zinc finger and BTB domain containing 22)
- ZNF250 (zinc finger protein 250)
- ZNF623 (zinc finger protein 623)
- ZNF816 (zinc finger protein 816)
